# DAC-012

Organism: Homo sapiens
Source: Enrichr library LINCS L1000 Chem Pert Consensus Sigs
Set type: genes differentially expressed after treatment with a drug or compound
Resource: https://maayanlab.cloud/sigcom-lincs/#/Download

Up-regulated or higher (247):
ABCA8, ACADM, ACE2, ACTB, ALDH1A3, AMD1, AOC1, AP1S1, APLP1, AQP3, AQP4, ARHGDIB, ARHGEF3, ARL5A, ARPC5, ASH2L, ASRGL1, ATG3, B4GAT1, BAZ1A, BEX3, BTBD3, CALB1, CALD1, CAMK2N1,
CAPNS1, CAV1, CCNA2, CCND1, CD164, CDCA3, CDH2, CDK2AP1, CFI, CHL1, CHN2, CLCA1, CLDND1, CLEC11A, CLEC2B, CLNS1A, CNR1, COG5, COL15A1, CPOX, CRIP2, CRYL1, CSRP1, CST7, CTSG,
CYFIP1, DCPH1, DDHD2, DFFB, DLD, DLGAP5, DNAJA3, DNAJB1, DNM1L, ECI2, EED, EEF1E1, EIF5A, ELAVL1, ELOVL2, ELOVL5, ELP5, EMX2, ENPP2, EREG, ERGIC2, ESR1, F2R, FABP1, FABP5,
FABP6, FLG, FOXL2, FPGS, GALNT12, GALNT7, GAS7, GATM, GEMIN2, GFAP, GINS1, GPM6A, GPNMB, GPR37, GRIA2, GSN, GYPC, HBB, HLTF, HOPX, HOXB6, HOXB7, HOXC6, HPGD, HSD11B2,
IFITM1, IFITM2, IFITM3, IGFBP2, IGFBP5, ISG15, ITPRID2, KCTD12, KIF20A, KLHDC8A, KLK11, KLK8, KRT1, KRT10, LAMA4, LEF1, LGALS2, LGALS3BP, LIMA1, LOXL1, LPAR3, LRIG1, LRRC17, LSM1, LSM6,
MAG, MAGEA12, MAGEA3, MAGEA6, MAL, MARCKS, MCM3, MDK, MECOM, MEIS1, MEX3D, MRPL15, MRPL42, MRPS35, MRTFB, MTX2, MYH10, MYO6, MYOF, NAB1, NAT1, NAV3, NCALD, NDP, NMI,
NMU, NOS3, NPTX1, NREP, NRGN, NRN1, NRP1, PAICS, PALMD, PCSK1, PIP4K2B, PKM, PLBD1, PLK1, PLP1, PLTP, PMP2, POLE2, PPARG, PRAME, PRKACB, PRKAR2B, PRKCD, PSAT1, PSMD10,
PTGER3, PTPRZ1, RAB5C, RAD51C, RBBP4, RBP1, RCAN2, RGCC, RHOA, RHOBTB3, RNASE1, RNF167, RRS1, S100A7, S100B, SCEL, SCP2, SCRG1, SERPINB2, SERPINB6, SERPINE2, SET, SI, SLC1A3, SLC25A11,
SLC25A46, SLC26A2, SLC26A3, SLC3A1, SLC4A4, SMARCA1, SOX17, SPON1, SRP72, SRSF1, STAT3, STMN2, STX1A, TACSTD2, TAF15, TCEAL9, TCIM, TFF1, TFF3, THOC7, TIMM13, TM2D3, TMEM126B, TMEM14A, TMEM168,
TMEM230, TMPRSS2, TNC, TOP2A, TPD52L1, TPM4, TPX2, TRPM4, TSEN2, TSPAN6, TUBB, TYRO3, TYRP1, UBE2E3, UGT2A3, UGT2B17, UQCRC2, USP33, VSNL1, WLS, WWTR1, ZNHIT3

Down-regulated or lower (242):
ABCB6, ABHD3, ABHD4, ADGRG2, AKR1C1, AKR1C2, AKR1C3, ALB, ANOS1, AOX1, ARG2, ARMCX1, ASS1, ASXL2, ATF3, BACE2, BAZ2A, BGN, BHLHE41, BID, BLNK, BMP2, BSDC1, BTG1, BTG2,
C1QB, CAST, CCN1, CCN2, CCNA1, CD55, CD8A, CDKN1A, CDO1, CERS6, CFD, CHI3L1, CLU, COCH, COL11A1, COMP, CRABP1, CRISPLD2, CSRP2, CX3CL1, CXCL13, CXCL9, CYBB, CYP4B1, CYP4F3,
DDIT4, DENND1B, DEPP1, DNAJB2, DNAJB4, DNAJB6, DPYSL2, DUSP3, DUSP5, DYRK3, EIF3B, ENPP1, ENTPD4, EPHA2, ETS1, EXT1, EYA1, FGG, FGL2, FHL1, FN1, FOS, FRS2, FXR1, FZD10,
GADD45B, GALNS, GAREM1, GAS6, GCH1, GCLM, GLRX, GNAL, GPR137B, GPX2, GPX3, GRK5, HBP1, HERPUD1, HGF, HLA-DPA1, HLA-DPB1, HLA-DQA1, HMGCS1, HMOX1, HSD17B2, HSPA1A, HTATIP2, HYOU1, IDI1,
IFRD2, IKZF1, IL10RA, IL7R, INAVA, INHBA, INSR, IRF9, IRS2, ISG20, KIAA0930, KIF14, KLHL24, KRT19, KRT5, KRT7, KYNU, LBH, LCK, LDOC1, LGMN, LIPG, LPIN1, LXN, LYZ,
MAP1LC3B, MCTP1, ME1, MEAK7, MKNK2, MT1X, MXRA7, MYO1F, MZB1, NEBL, NELL2, NEU1, NMRK1, NOTCH1, NOTCH2NLA, NPC1, NPL, NSDHL, OGFRL1, OXTR, P4HA2, PAN2, PAPSS2, PBX3, PCDH9,
PCOLCE2, PDE10A, PDGFRL, PDIA3, PDIA6, PELI1, PIK3IP1, PIM1, PIR, PLAAT1, PLEKHM1, PLK2, POR, PPP1R3C, PROM1, PSMD2, PTEN, PTP4A2, PTPN1, PTPRK, PWWP3A, RABGAP1L, RAD9A, RAP1GAP, RAP2A,
RARRES1, RARRES2, RBP4, RETREG2, RGS16, RND3, ROBO1, RPS4Y1, RRAGC, RRAGD, RRBP1, S100A8, SAMD4A, SARAF, SCG5, SCN3A, SCUBE2, SERTAD2, SHB, SIK1, SLC24A3, SLC30A1, SLC39A14, SLC6A14, SLC7A5,
SLC7A7, SLPI, SMIM7, SNX7, SOX9, SPOCK2, STC1, STK10, STK26, STUB1, SUPV3L1, SUSD4, SYNE1, TAP1, TBPL1, TCEAL2, TES, TGFA, TGFBI, THBS2, TNS1, TOMM34, TRIM29, TRPS1, TSPYL5,
TUFT1, TXNIP, TXNRD1, UCHL1, UGDH, VIM, WFS1, WIPI2, XPO7, XYLT1, YME1L1, YPEL5, ZBED2, ZNF264, ZNF331, ZNF423, ZNF586
